Gene set: alvespimycin-6973
Species: Homo sapiens
Database: Harmonizome dataset CMAP Signatures of Differentially Expressed Genes for Small Molecules
Set type: small molecule perturbation
Association: gene-small molecule associations by differential expression of gene following small molecule perturbation
Measurement: gene expression by microarray

Increased expression (98):
- ABHD4 (abhydrolase domain containing 4, N-acyl phospholipase B)
- ACTG2 (actin gamma 2, smooth muscle)
- ADCY7 (adenylate cyclase 7)
- AURKA (aurora kinase A)
- AVPR1B (arginine vasopressin receptor 1B)
- BAG2 (BAG cochaperone 2)
- BIN1 (bridging integrator 1)
- BLZF1 (basic leucine zipper nuclear factor 1)
- BMP4 (bone morphogenetic protein 4)
- BST2 (bone marrow stromal cell antigen 2)
- CCL27 (C-C motif chemokine ligand 27)
- CCNG2 (cyclin G2)
- CD209 (CD209 molecule)
- CD40 (CD40 molecule)
- CHORDC1 (cysteine and histidine rich domain containing 1)
- CSRP2 (cysteine and glycine rich protein 2)
- CYLC1 (cylicin 1)
- CYP4F11 (cytochrome P450 family 4 subfamily F member 11)
- DHRS2 (dehydrogenase/reductase 2)
- DIDO1 (death inducer-obliterator 1)
- DIMT1 (DIM1 rRNA methyltransferase and ribosome maturation factor)
- DIP2C (DIP2 acetate--CoA ligase C (putative))
- DNAH17 (dynein axonemal heavy chain 17)
- DNAJA1 (DnaJ heat shock protein family (Hsp40) member A1)
- DNAJB1 (DnaJ heat shock protein family (Hsp40) member B1)
- DNAJB4 (DnaJ heat shock protein family (Hsp40) member B4)
- DNAJB5 (DnaJ heat shock protein family (Hsp40) member B5)
- EGR1 (early growth response 1)
- FGFR2 (fibroblast growth factor receptor 2)
- FRMPD1 (FERM and PDZ domain containing 1)
- FXR1 (FMR1 autosomal homolog 1)
- GM2A (ganglioside GM2 activator)
- GPC1 (glypican 1)
- HFE (homeostatic iron regulator)
- HSPA1A (heat shock protein family A (Hsp70) member 1A)
- HSPA4L (heat shock protein family A (Hsp70) member 4 like)
- HSPA6 (heat shock protein family A (Hsp70) member 6)
- HSPH1 (heat shock protein family H (Hsp110) member 1)
- HTR1E (5-hydroxytryptamine receptor 1E)
- IAPP (islet amyloid polypeptide)
- IFI6 (interferon alpha inducible protein 6)
- IGFBP3 (insulin like growth factor binding protein 3)
- IL11 (interleukin 11)
- KIF13B (kinesin family member 13B)
- KLHL28 (kelch like family member 28)
- KLK6 (kallikrein related peptidase 6)
- LRRC23 (leucine rich repeat containing 23)
- MAP4 (microtubule associated protein 4)
- MBD1 (methyl-CpG binding domain protein 1)
- MED6 (mediator complex subunit 6)
- MLLT11 (MLLT11 transcription factor 7 cofactor)
- MRTFA (myocardin related transcription factor A)
- MYOZ3 (myozenin 3)
- NAALAD2 (N-acetylated alpha-linked acidic dipeptidase 2)
- NALF1 (NALCN channel auxiliary factor 1)
- NAP1L2 (nucleosome assembly protein 1 like 2)
- NIPAL2 (NIPA like domain containing 2)
- NLK (nemo like kinase)
- NPFFR1 (neuropeptide FF receptor 1)
- OR2H2 (olfactory receptor family 2 subfamily H member 2)
- OR7E47P (olfactory receptor family 7 subfamily E member 47 pseudogene)
- P4HA2 (prolyl 4-hydroxylase subunit alpha 2)
- PCDHGA10 (protocadherin gamma subfamily A, 10)
- PDCD4 (programmed cell death 4)
- PHEX (phosphate regulating endopeptidase X-linked)
- PLA2G3 (phospholipase A2 group III)
- PLAT (plasminogen activator, tissue type)
- POM121 (POM121 transmembrane nucleoporin)
- PPID (peptidylprolyl isomerase D)
- PPIL2 (peptidylprolyl isomerase like 2)
- PPP4R3B (protein phosphatase 4 regulatory subunit 3B)
- PSG4 (pregnancy specific beta-1-glycoprotein 4)
- RABGGTB (Rab geranylgeranyltransferase subunit beta)
- RB1 (RB transcriptional corepressor 1)
- RFPL2 (ret finger protein like 2)
- RFPL3 (ret finger protein like 3)
- RGS2 (regulator of G protein signaling 2)
- RIN2 (Ras and Rab interactor 2)
- RNF39 (ring finger protein 39)
- SERPINH1 (serpin family H member 1)
- SGK1 (serum/glucocorticoid regulated kinase 1)
- SH3BGR (SH3 domain binding glutamate rich protein)
- SLC5A3 (solute carrier family 5 member 3)
- SLC7A11 (solute carrier family 7 member 11)
- SMC4 (structural maintenance of chromosomes 4)
- SNAP23 (synaptosome associated protein 23)
- SQSTM1 (sequestosome 1)
- SRSF5 (serine and arginine rich splicing factor 5)
- SSPN (sarcospan)
- SSX2IP (SSX family member 2 interacting protein)
- TRIM10 (tripartite motif containing 10)
- TRIP11 (thyroid hormone receptor interactor 11)
- UPK3B (uroplakin 3B)
- ZNF16 (zinc finger protein 16)
- ZNF165 (zinc finger protein 165)
- ZNF227 (zinc finger protein 227)
- ZNF230 (zinc finger protein 230)
- ZNF41 (zinc finger protein 41)

Decreased expression (100):
ABCC4, ADCY3, ANKEF1, ANKRD36B, ANKRD40, AP3M2, ARHGEF5, ATP13A2, BCL2L2, C1orf56, C21orf91, C2CD2, CENPQ, CHAC1, CHEK2, CLDN4, CSTF3, CTDSP1, DNAAF2, DNAL4, DOCK1, DYNC2I1, E2F8, EPPK1, EXO1,
FAN1, FBXL15, FHOD1, FKBP10, FLVCR2, GEMIN4, GFOD1, GLB1L2, GLMN, GPR19, HCFC2, HSPBAP1, ID1, ID2, ID3, IER2, JUNB, KCNN4, KIZ, LAMA5, LRFN4, LZTR1, MBOAT2, METTL25B, MFSD12,
MID1IP1, MINDY1, MYC, NECTIN2, NFKBIA, NXT1, OSGEPL1, P2RY2, PCF11, PLD3, PLEKHO1, PLK2, POLR1E, POMGNT1, PRSS8, PSME3IP1, RETSAT, RIBC2, RNF113A, RPP25, RSAD1, SCAMP4, SCO2, SETD6, SIDT1,
SLC25A28, SLC29A2, SLC6A14, SMARCAL1, SPATA2L, STAG3, STEAP3, STX5, SYTL2, TBCC, TCTA, TEDC2, TFRC, THAP11, THEM6, TRAPPC13, TRIB1, TRMU, TSSC4, UBE2G2, ULK1, ZFTA, ZNF354A, ZNF668, ZXDC
